Organism: Mus musculus (genes given as human orthologs)
Source: ChEA3 benchmark signatures
Content: genes that go down after a single transcription factor is knocked out, knocked down or overexpressed (GEO study)

Genes (290):
ABCG2 ABCG5 ABHD17C ACOT9 ACTN4 AKR1A1 ALAD ALDH1A1 AMN ANXA13 ANXA2 ANXA4 AP2M1 AP2S1 APOA1 APOA4 APOB APOC3 APRT ARF6 ARHGDIA ARHGEF16 ARHGEF5 ARPC2 ATP5MK
ATP6AP2 BAG1 BAIAP2L1 BSG CALM2 CALML4 CCL25 CCT5 CDHR5 CDIPT CDK11B CDKN1A CDKN2B CDR2 CEACAM1 CELA2A CHGB CHKA CHMP2A CIDEB CIRBP CKMT1A CLDN7 CLINT1 CLTA
CLTC CMPK1 CNBP CNDP2 COMT CORO2A COX4I1 COXFA4 CRIP1 CTNNA1 CTRL CTSE CTSS CTSZ CUBN CYB5A CYP27A1 CYP4B1 CYSTM1 DAZAP2 DCXR DEGS2 DGAT2 DMBT1 DNPEP
DPP4 DSTN EFHD2 EHD1 EIF1 EIF5 EIF6 EPCAM EPS8L3 ERRFI1 ETS2 FABP6 FCGBP FOS FTH1 G6PC1 GABARAP GDE1 GIP GKN1 GKN2 GLUD1 GPT GSTA1 GSTA4
GSTO1 GSTP1 GUCA2A GUCA2B H1-0 H1-2 H2BC4 H3-3B HEPH HERPUD1 HINT1 HKDC1 HNRNPA3 HNRNPD HNRNPDL HNRNPK HSD17B2 IDH3B IFI30 IFIT1 IFIT3 IFRD1 IL18 ISG15 ITPK1
JPT1 KDELR1 KLF4 KLK1 KRT19 KRT20 KRT8 LAD1 LAMP1 LCT LDHA LEAP2 LGALS2 LGALS3 LGALS3BP LGALS4 LGALS9 LRRC59 LSR LYPD8 MAPK13 MAPK6 MICAL1 MISP MRFAP1
MRPL27 MT1A MT2A MTARC2 MUC13 MUC3A MYH14 MYL6 MYO15B MYO1D MYO5B MYO7B NDUFA3 NFKBIA NHERF1 NOCT NR1D1 NT5C NTS NUCB1 OASL ODC1 PCYT2 PDCD6 PDE9A
PDLIM1 PEPD PGAP4 PGK1 PGLYRP1 PGRMC1 PHGR1 PIGO PIM3 PITPNA PKM PLA2G12B PLEKHB2 PLIN3 PLS1 PMAIP1 PMP22 PNRC1 PPP1R14D PRAP1 PRDX5 PRKCD PRODH PRR13 PSMB7
PSMC3 RAB4A RCHY1 REEP3 REG3G RHOU RPL13A RPL23 RPS27L RPS3 RPS5 RPS8 S100A10 S100A11 S100A6 SAR1B SAT1 SDCBP2 SDHB SELENOF SELENOW SEPTIN5 SESN1 SGK1 SIDT2
SKIL SKP1 SLC25A3 SLC25A5 SLC30A4 SLC34A2 SLC35B3 SLC39A4 SLC3A2 SLC40A1 SLC46A1 SLC51A SLC6A8 SMDT1 SMPD2 SMPDL3A SNRPE SNX17 SNX3 SPINT1 SPINT2 SQSTM1 SRSF5 ST14 STARD10
SULT1B1 SYNGR2 TALDO1 TBCB TCN2 TDP2 TFF1 TFF2 TFF3 TFG TIMM23 TKT TM4SF5 TM6SF2 TMED2 TMEM208 TMEM37 TMEM41A TMEM54 TMIGD1 TMSB4X TNIP1 TOB1 TOR1AIP2 TPRN
TSPAN13 TUBA1B TXNIP UBA52 UBALD2 UBC VAMP8 VDAC2 VTI1B WASF2 XPNPEP1 XPNPEP2 ZDHHC7 ZFP36 ZG16

Experiment: PPARA KO MOUSE GSE6864 CREEDSID GENE 1371 DOWN
